Organism: Homo sapiens
Source: BioGRID ORCS
Library: Human CRISPR Library v.1.1 (CRISPRn, knockout, Cas9)
Format: Pool, negative selection
Genes scored: 17995
Analysis: BAGEL
Hit criterion: Score.1 (Bayes Factor) > 0.0
Study: Behan FM (2019), PMID 30971826

Hits (1636):
RASA4 PLGLB2 LCE1E POLR2K PRAMEF6 UPF2 SNRNP25 IPO11 SNRNP27 RPL38 PPIL2 POTEM RPL23A SLU7 ZPR1 COPS5 PPP4C UFD1 TOPBP1 SNRNP200 PCID2 TRAPPC8 GTF2E2 ILF3 UXT
SNUPN MED22 DNAJC11 PYROXD1 EIF5A TRAPPC1 ELAC2 CTDP1 BUB3 GPKOW PKMYT1 WDR75 RPL12 LSM11 RPL31 EIF6 CCT4 ARMC7 GPN1 ALDOA NAT10 RCL1 TRNT1 SOD1 NIFK
VARS1 RPS6 CHMP2A RPP21 MCM2 UTP6 RPS13 PCYT1A NOL7 THOC3 RPL13A KIF11 RPL7 RACK1 CNOT3 SEH1L PRMT5 COPB1 QARS1 EIF2S3 CIAO2B COPS2 NARS1 CENPM TSLIG1
TOP3A TSR1 PUF60 LSM7 FARSB HNRNPU SRSF1 PGK1 BRF2 POLR3A GAPDH MAK16 SRBD1 PGAM1 GINS4 TCP1 GTF2A2 RAD51 ERH CPSF2 SNRPA1 CDK9 LYRM4 CRNKL1 TONSL
ERCC3 POLR2F CKAP5 PSMB6 GINS1 ERVW-1 PCNA TRMT5 ESPL1 MED4 MED18 OGT IMP3 CLP1 RFC5 XAB2 CDC7 PSMB3 PRMT1 DDX54 TSR2 PSMA5 SPC24 RBBP4 MED30
MDN1 ATP6V1A GTF2E1 TIMM10 GINS2 ATP6V1E1 ARL2 DAD1 HEATR1 SEC61A1 SNAPC3 SRSF2 PPAN RPLP0 ALG2 ACTR10 XRCC6 RRP7A SACM1L MED28 TUBG1 CCT3 NAPA SSU72 MYC
LSM2 UBE2M RPS15A CDC5L HNRNPK POP5 PKM SPC25 SF3B6 TUBGCP4 RAD51C HCFC1 PWP2 CHCHD4 DYNLRB1 GNB1L PSMC3 INTS9 TELO2 RPS18 CHMP6 PSMA6 DDX49 FNTB ABT1
ARPC4 COPB2 YRDC YARS1 WEE1 WDR77 WDR18 VPS28 VPS25 VCP UBL5 UBE2I UBA52 U2AF1 TYMS TRIAP1 TOP2A TIMM9 TIMM13 SRSF3 SRP54 SRP19 SNRPG SNRPF SNRPE
SNRPD3 SNRPD1 SMU1 SF3B5 SF1 SARS1 RUVBL2 RRM1 RPSA RPS8 RPS7 RPS4X RPS29 RPS28 RPS23 RPS21 RPS19 RPS16 RPS15 RPS14 RPS12 RPS11 RPL8 RPL7A RPL6
RPL5 RPL37A RPL36A RPL34 RPL32 RPL30 RPL3 RPL27A RPL23 RPL19 RPL18A RPL15 RPL13 RPF2 RPA3 RGPD6 RBX1 RANGAP1 RAN PSMG4 PSMA7 PSMA2 PRPF38A PRPF19 PRELID1
PPWD1 PPIA POLR3B POLR2L POLR2B POLR2A POLD1 PMPCB PLK1 PHF5A PHB2 PHB1 PAK1IP1 PAFAH1B1 NUTF2 NUP85 NUBP1 NPIPA5 SNU13 NCBP2 NCBP1 CIAO3 MFN2 MED31 MED11
MAT2A MARS1 MAD2L1 LSM3 LRR1 LONP1 LAS1L KIF23 IARS1 HSPE1 HSPD1 HSPA9 HMGCS1 H2BC15 H2BC7 H2BC3 GTPBP4 GPN2 GGPS1 FAU FAM86B1 EIF4E EIF4A1 EIF3F EIF3B
EIF1AX EEF2 EEF1A1 DTYMK DTL DKC1 DHFR DHDDS DDX56 DDB1 DBR1 CSE1L CPSF3 CDK1 CDC27 CCNK YJU2 SPOUT1 BCL2L2-PABPN1 BANF1 AURKB ATP6V1B2 ATP6V0D1 ATP6V0C ARIH1
ALG1L1P ABCE1 SRSF7 ARF4 RTCB SEC13 RCC1 OSGEP NOP16 GMPPB DDOST ELL THOC2 NOP56 POLD2 WDR1 DNMT1 RPS3 NKAP RPN1 NAA50 GSPT1 DDX47 SNRPD2 EIF3A
SF3B3 BIRC5 LDLR RPL4 PSMA3 TRMT112 RHEB PSMC6 PSMB1 GUK1 INTS11 GEMIN8 GRPEL1 LTO1 SMG6 MED6 NOP58 RPL11 TUBB KPNB1 SS18L2 CCT8 SMC4 RPS20 RPL26
RFC2 SDAD1 RPAP1 SGO1 PLK4 RRS1 UTP4 TMED10 RPL17 BUD23 ARFRP1 POLR1F CHAF1B RPLP2 CARS1 AIFM1 NSF ATP6V1C1 GRB2 FBXO5 PSMD6 ACTL6A SAMM50 KIN SKP1
CHEK1 RINT1 WDR33 METTL16 HAUS1 DHX15 PSMA4 POLR2D CENPK NUP133 PAM16 POLR3F TARS1 CDC23 RPA2 PMPCA RPLP1 PRC1 NUS1 PDCD7 PRELID3B NOL9 SMC1A POLR2G POLE
EIF2B2 AARS1 HAUS7 RIOK1 CDC16 RBMX DHX37 RRP12 TICRR NEDD1 WDR43 TUBGCP2 POLR2C HARS1 HNRNPL RPL10A RPA1 RRN3 PSMA1 NIP7 ABCB7 CTCF PES1 IGBP1 RIOK2
NEDD8 GMNN EIF3D GTF2B ZNHIT2 PMF1 UBA1 SF3A3 PDPK1 RBM25 EIF4A3 EFTUD2 MFAP1 NPM1 GEMIN4 TIMM29 RPP38 PSMB5 RACGAP1 PRPF31 WDHD1 SF3B4 DIMT1 PRPF8 POLR2E
POLR1B MCM5 TXNL4B LSM5 ANAPC4 NUP160 ATP6AP1 TTC27 COG3 SNRPB MAD2L2 FCF1 RPAP2 CCNA2 EIF3G NRDE2 LUC7L3 ZRSR2 PRIM1 RBM14 PRPF4 NCAPG2 NUP153 UTP15 SART3
GNL3 TBCB FDX2 AFG2B RPL18 CCT6A UBTF RPL10 KAT8 EXOSC2 CENPA COPZ1 ANAPC10 TANGO6 POLR2H GTF3C5 PSMD2 CHMP7 USP39 NUP43 ELOB YBX1 LARS1 SNW1 SF3B2
EIF1 USPL1 NGDN SNRPB2 RPL22 HNRNPH1 PSMB4 BNIP1 TRAPPC3 SNF8 THG1L ZBTB35 URB2 LSM10 ANKLE2 SMARCA2 ALG1 TTC1 CDC45 HYPK PHAX SUPT6H TBCA PSMD11 XRN2
PGD CSNK2B ATR RNF20 RAE1 UPF1 TBCD GEMIN5 VPS37A CDC37 LSM4 CSTF3 H2BC13 TIMCC PDCD11 MTREX CCNH NAA15 POLR1C ATP5F1A WDR7 RSL1D1 INCENP NCAPD2 RPL21
AAMP CDT1 CDK7 ATP6V1H RBM17 RPL24 TEX10 SUPT16H TUT1 HDAC3 EXOSC9 DUT HAUS2 ATP5F1D SPDL1 RAD1 NUF2 DDX27 CINP SRP68 HMGCR RHOQ THAP1 SRSF11 COPA
TUBA1C RPL36 DDX21 AQR NOP10 GBF1 ALG11 EIF2B4 EIF3I SAE1 PNO1 MVK RSL24D1 GTF2F1 GEMIN6 AFG3L2 LTV1 PSMB2 TUBGCP3 EXOSC6 LSG1 THOC5 PCBP1 RPL14 TPRKB
CPSF1 SMC3 CRCP HNRNPA2B1 EXOSC8 ELP3 PPP1R11 TOMM22 RFC4 NPLOC4 KARS1 MRPL34 PRPF38B ADSL CDCA5 NUP93 PDRG1 COG1 CDC123 OPA1 AP2S1 ATP6V1F HAUS4 PTPN11 ELP4
COPS8 SYMPK TSG101 FARSA PSMC2 NUP155 CSNK1A1 DDX20 CENPW DONSON MNAT1 RPS27A POLR2M SSRP1 FIP1L1 DCTN3 NUBP2 SEM1 NCAPG SFPQ PSMB7 DCTN6 NOB1 DHX9 NUDC
TPI1 BCAS2 SDE2 C19orf53 VIRMA NSL1 RPL7L1 NSA2 CENPC RPN2 DDX51 PMF1-BGLAP UTP20 DDX41 SPCS3 RPL27 ORC6 UROD GTF3A ECD METAP1 TTC4 RPS5 INTS4 EIF4G2
EXOSC3 HAUS3 MTOR ANAPC2 POLA2 RRP9 RNF113A TFRC MED27 NOP14 U2SURP NRF1 COPE TRAPPC11 TP53RK MEPCE CLNS1A H2AB1 SNAPC4 PTPMT1 INTS2 SF3A2 CCT2 WARS1 ETF1
POLR3C PCF11 BMS1 CMTR1 MOCS3 USP5 ALG14 NPAT UTP25 EXOSC7 MYBBP1A SPCS2 PSMG3 WDR70 ATP6V1G1 BCCIP GTF2A1 RRP1 HTATSF1 ARCN1 PPP1R7 BRF1 RNGTT PFDN2 DDX11
DYNC1I2 PPP1CB MAX NRBP1 CTR9 MCM3AP ATP1A1 WDR3 ANAPC1 HJURP RFC3 RMP64 DYNC1H1 WDR36 GEMIN7 ZCRB1 MED21 NOL10 EIF2B3 TXNL4A RUVBL1 RPS9 RNMT RABGGTB NUDT21
NOC4L DDX10 CENPN NOC2L TRAIP NOP9 KRTAP5-10 EIF3CL WDR82 NMD3 NAA38 NOPCHAP1 UBE2D3 EIF1AD EIF2S2 MCM3 ERCC2 RPP30 ATRIP PSMD3 TIMELESS EXOSC4 RBM19 RPL37 RPE
DDX39B GABPA RAB7A ICE1 FNTA CCT7 TTI1 BUD31 THOC7 CRLS1 LAGE3 SNAPC1 MED20 SRPRB PELO COPS4 TFIP11 UBA3 UBE2L3 TIMM22 U2AF2 EIF4G1 PCBP2 TAF1C PPA1
GTF2H4 SEC61G PABPN1 TUBGCP6 CTU1 RAC1 TRAPPC5 SLC7A6OS BRD4 TUBGCP5 PPIAL4G CTAGE9 TNPO3 PREB IMPDH2 MPHOSPH10 PRPF6 SRFBP1 ACTB UBE2N NPC1 SYS1 GTF2H2C COMMD3 SHQ1
NLE1 GTF3C1 TARDBP GPHRA ELP1 MASTL H2BC9 ISG20L2 SUGP1 POLD3 CFAP298 DDX59 EPRS1 EIF3M GARS1 CDC20 TUBA1B LIMS4 ZCCHC9 GOLGA6A NOL6 TTK MMS22L EIF5 COG8
DHX36 CDC73 RPL28 TAF1 GET3 PSMD14 NUP107 DHX8 TIMM44 USP17L5 RPF1 UBB RRM2 NUFIP1 ISCU SNAPC2 PWP1 RPP14 SMG5 INTS5 DHX38 AIRIM PSMD12 PGGT1B RNF168
LETM1 TAF12 SAP18 NHP2 CIAO1 POLR3K VCY H2BC4 UBIAD1 HAUS6 POLE2 ATP6V1D GINS3 TXN PPP2R1A CENPI EEF1G URI1 MED9 WDR12 TBL3 GNL3L OIP5 CHAF1A ANAPC5
TRMT6 LCE1A MVD RAD17 VPS13D RPTOR MED17 VPS16 NCAPH2 DSN1 MT1E ACTR2 SENP6 DDX18 PPP1R12A PIK3R4 SF3A1 POLR2I VPS18 BET1 XRCC5 ZNF705D CDC42 DNAAF10 RBBP6
SRRT KCMF1 CIAPIN1 RIC1 STRAP RPS24 METTL14 HINFP RGPD1 DERL1 YAE1 GRWD1 POLA1 SRSF6 PRP4K CUL3 DOHH H2AC14 ZMAT2 WDR5 TAPT1 HSCB CTNNBL1 RPP40 MMS19
DMAP1 EIF3E POP4 NDUFAB1 NOM1 SFSWAP CCDC86 SNRNP70 TOMM40 SNRNP48 DPH3 POMP DHX33 ZNF335 POLR3H EXOC3 RPS2 DARS1 IPO7 EIF3C PSMD13 CTC1 IARS2 ZBTB11 MBTPS1
NUP54 ARGLU1 RRAGA SSB TTI2 GPS1 TMA16 TAF1B SCFD1 CMPK1 FAM32A YKT6 RBMX2 MCM4 NCAPH MTBP UBAP1 SYF2 DROSHA DNAJA3 H2AC6 TOP1 BRIX1 LCE2A POP1
PLRG1 CPSF6 UBA2 RBBP5 AFG2A CACTIN PNN DHX16 DNAJC17 PRPF18 TAF10 HSP90B1 CHCHD3 NOP2 HNRNPC DCTN5 LSM6 SNRPC PPP1R10 TPX2 GEMIN2 PPAN-P2RY11 GTF3C4 AATF STN1
ORC4 CEBPZ SKP2 RGPD2 NVL TRAPPC2 H2BC11 ALYREF DHFR2 RNF103-CHMP3 H2AC16 ATP5F1C AHCTF1 SLBP PRPF3 CTDNEP1 ACACA WDR25 NAA20 HUS1 PMVK SPRR1B SRCAP EIF3J VMA21
RFT1 CCT5 ELOC AKIRIN2 ORC3 UTP14A CCDC22 GTF3C2 KRT81 ZWINT MCTS1 DUXA ATP6V0B TRRAP TRMT61A NDOR1 PGAM4 H2AC15 ATP5MG PTTG1 DSCR4 RPAP3 HAUS5 SLC35B1 MAU2
PDCD2 PFDN6 TAFAZZIN ESF1 LCE1F MBTPS2 IPO13 KRTAP4-11 KRTAP21-1 INTS7 VDAC1 SBNO1 KRTAP5-6 RAD9A RAMAC RARS1 ATXN10 LAMTOR3 AACS RAB1A RPL35A NUP88 TAF7 SNRNP35 DDX24
SRP9 STX18 ELP2 GTF2H1 ESS2 GTF3C3 DGCR8 RBBP8 NAA25 DCTN2 MCRS1 CDC6 NCAPD3 GET4 LIMS3 PELP1 FOXK1 TAMM41 EIF2S1 POP7 MOB4 TIMM8A SMC2 H2BC6 SRPRA
729574 RNASEK THAP5 ABCF1 H3-4 USP8 ELP5 SUGT1 KRR1 TIPIN TBP ZNG1A DDX23 XPO1 GGTLC2 PISD RRP15 EIF2B5 HTRA2 KANSL2 BOP1 BUD13 VHL NAE1 SKIC8
NOL12 MIS18BP1 FSAF1 PAF1 TPR ICE2 URB1 SNAPC5 TRIM49D1 RTRAF ZNF730 DNAJC8 CAPZB TERF1 KNL1 RTF2 GTF2F2 SAP30BP USP37 THAP11 SKA1 NUMA1 IMMT SEC61B ACTR3
PSMC1 TKT DYNLL1 KIF4A RBMXL1 H3C14 CCNB1 ORC5 FBXW7 YME1L1 CENPE RTEL1 NUP62 AQP7 HGS LIN52 DPAGT1 KRTAP5-11 CNTNAP3B MRPS10 CDC26 POLR1A RBM22 ZNHIT3 UBR4
GGTLC1 OTOP1 THOC1 ITGAV SUPT5H HMGA1 BANP HNRNPM PSMC4 RBM39 PNPT1 DDX46 COPS3 PPP1R15B MED29 NUP214 ADAT3 PRR13 GPN3 UBE2S EEF1B2 PRAC1 FXN SKA2 NUDCD3
NDC80 REV3L KRTAP9-4 INTS6 XRCC2 SMARCB1 OSBP SPRTN ARPC2 POLR3E FAM86C1P POTEJ H2BC8 DAP3 H2AC17 ZNG1C SF3B1 WTAP SLC39A7 GNL2 PRPF40A SSX2 CENATAC DHRSX EXOSC5
NFYB UBE2V1 ZNF574 KPNA4 LCE2B PTDSS1 RPL35 COMMD4 GOLT1B ALG13 SVBP MED14 TAF1A SETD1A PIK3C3 HYOU1 TIPRL YY1 SMC6 ZBTB17 BUB1B CHMP3 CDC40 RNF40 ZNF207
IFITM3 CDK11A HSPA5 FUBP1 ABRAXAS1 PTPA DIDO1 UTP11 NUP98 ANAPC15 DNLZ TSEN2 ACTR1A MRPS21 ENY2 NUP50 IDI1 RABL2A RPS10 RTF1 CRCT1 H2BC17 SLC9B1 MT1B RNPS1
ZNF143 MED7 SMARCA5 RPS25 WDR24 CENPL NUCLEOLIN CHMP4B XYLT2 EGR2 TYRO3 TRAPPC13 GOSR2 GPI H2BC5 MED25 LCE2D ACTG1 PNMA6A ETFRF1 SNRPA CIP2A ACTR6 MCM7 ZNF830
DNM1L MRPS14 CCDC59 SNRNP40 DDX5 CENPT TAF2 MED10 ILF2 POLR1D H2AC4 RBM48 RRP36 POM121C UBE2NL VBP1 WNK1 SMNDC1 COMMD5 SUPV3L1 COXFA4 PLA2G10 ERCC6-PGBD3 NACA SIGLEC11
PDCD5 RBM8A ZNF492 AK6 PSMD4 TOMM70 EXOSC10 SOFU1 CHERP LCE2C IER5L CCDC93 DRD5 PPIE RAB6A EAPP RMP24 CCAR1 COMMD2 KRTAP4-2 ZC3H8 SMARCE1 DDX3X XRCC3 BTF3
EIF5AL1 PIGC PPP1R8 HMGB3 COP1 DDA1 IMP4 SIN3A RABGGTA UTP18 NAF1 OXA1L NUP205 H2AJ GFER UXS1 MRPL17 DDX1 PFDN5 PPRC1 AMD1 H2BC21 FOXM1 MRTO4 SRSF10
ORC2 CWC22 LIN9 MZT1 FDXR PEX6 MIS12 ALG5 RAD51D CSK SUDS3 H2AC12 ORC1 CDS2 COG2 FAM168A PARL SDHC MED8 USP10 POTED DET1 MRPL51 NHLRC2 CFAP20
TUBA3D CCDC174 NPC2 NELFCD RER1 KRTAP4-7 SPDYE1 MIOS TMX2 ATP5PD TMEM242 STIL BAP1 ENO1 CCDC12 STT3A NSMCE3 PLK2 HAUS8 ZNF407 INTS8 RNPC3 RICTOR ZC3H13 ADSS2
E4F1 PKN2 OSTC ESCO2 CFL1 CUL2 EEF2KMT ZMAT5 ALG3 GET1 ASCC3 IPO9 NCOR1 RGP1 RAD51B LIN54 CPSF4 CUL1 KRT8 CHD4 SASS6 NANOGNB KANSL1 TEN1 MLST8
FAM91A1 TRMT10C NDC1 VMA12 GGT1 HUWE1 VPS29 MED16 NOC3L PTTG2 ATP5PO ANAPC11 TUBG2 GTF2H3 KRTAP5-1 ARHGAP11A KRTAP4-4 KDM1A MAFG EXOC2 NDUFB3 INTS3 METAP2 KAT5 CD3D
INO80 UBC GLMN PSMD7 FIG4 ARHGAP11B TFAM CAND1 NSMCE4A CEP192 TSEN54 FTSJ3 NFE2L3 EXOC1 ZNF285 NELFE BUB1 TMEM183A PEX13 GTF2IRD2B UBA6 RBSN CDCA8 DEF8 CTAG1B
ATP6V0E1 ATP5F1B URM1 EAF1 VRK1 PEX5 SRRM1 DNAJB6 ZRANB2 CENPQ TAF6 NHERF4 CAMLG TLK2 LPCAT3 ISY1-RAB43 PRDM10 SFR1 SFTA2 PTMS SMS PSMD1 CDK4 FCGR1BP VPS54
HEPN1 NAA30 ARPP19 CRIPTO TAF5 PABPC1 ATP5MGL SPRR2G DPM1 IER3IP1 YJU2B H2AC11 COMMD10 FAR2 GOLGA8M MRE11 MMGT1 SLC25A38 NELFB KRTAP4-12 CEP55 GRAP RAB1B TAF3 GAR1
ANKRD65 CHTF8 SCGB1C1 MAGED4 H2AC7 PTMA CTU2 H2AC25 ATP2A2 RABGEF1 KRTAP12-4 NUDT4 ITPK1 EIF4B WDR55 WASHC5 KRT86 RPIA ZNF85 MRPL36 ZFX WAC ZNF236 TMA7 IGF1R
ATL2 MCIDAS UVRAG ZNF486 AMY2A RAB10 CA5A COX19 MCM10 BOLA3 SMIM17

Screen: Cell-essential genes in NCI-H2023
Genes with a Scaled Bayesian Factor (BF) greater than 0 were identified as fitness genes (hits) for this cell line in this CRISPR screen. The modified BAGEL analysis computed gene-level BFs by the sgRNAs by averaging them instead of summing them. A 5% FDR threshold was used.
Cells: NCI-H2023 (Lung Cancer Cell Line)
Setup: Timecourse, 14 Days
Phenotype: cell proliferation
